Organism: Mus musculus
Source: Enrichr library RNAseq Automatic GEO Signatures Mouse
Set type: genes differentially expressed between conditions of a GEO RNA-seq study

Up-regulated or higher (250):
Abca8b, Adamtsl1, Aebp1, Prg3, Akap12, Alpl, Als2, Apcdd1, Aplp2, Arhgap6, Arhgef12, Asph, Auts2, Axin2, Axl, Bfsp2, Bin1, Blnk, Bst1, Btbd19, C1qa, C1qb, C1qc, Ca2, Camk1d,
Caskin2, Ccr1, Cd19, Cd2, Cd200r3, Cd209f, Cd48, Cd55, Cd79a, Cdh1, Cdh5, Cdkn2a, Cdkn2b, Cecr2, Cep164, Cfp, Chp2, Chpf, Chst15, Chst3, Cpa3, Cplx2, Cpm, Cpvl, Csrp3,
Ctnna1, Cyp11a1, Cysltr1, Dbn1, Ddx25, Dhx40, Dlc1, Dntt, Dpep2, Dtnbp1, Ear6, Ebf1, Egfl7, Emilin2, Enpep, Entrep3, Ext1, Fam174b, Fam53b, Fat1, Fcer1a, Fcna, Fcrl6, Frem1, Fxyd6,
Fyb1, Garem1, Gata2, Gbp8, Gfi1b, Gfra1, Gfra2, Gimap9, Gjb3, Glt8d2, Gm14288, Gm3752, Gm5733, Gm7162, Gm8113, GM9747, Gna14, Gnb4, Golm1, Gpat3, Gpr174, Gpsm2, Gramd1a, Grb7, Gzmb,
H2-Q6, H2-Q7, Hhex, Hmga2, Hmox1, Icos, Ifi206, Igf1, Igf2r, Igfbp7, Igll1, Ikzf2, Il12a, Il17rb, Il1rl1, Il6, Il7r, Irag1, Irgm1, Irs1, Kank1, Khdrbs3, Kif1c, Kif26b, Klhl6,
Lama4, Lat, Lcp2, Ldlrad4, Lef1, Limd1, Lpcat2, Lpxn, Lrrn3, Mageh1, Magi1, Mc5r, Mcf2, Mcpt8, Mdga1, Mllt3, Mmp9, Mpp4, Ms4a2, Mtap, Muc13, Myo1e, Myo6, Naaa, Ndst2,
Nedd4, Neo1, Nfia, Niban1, Nuak1, Nudt7, Obsl1, Osbpl5, P2rx4, P2rx7, Pax5, Pdlim7, Pdzph1, Pld3, Plpp3, Plxdc2, Polm, Pou2af1, Pou6f1, Ppp1r12a, Prg2, Prkca, Pkd2, Prss34, Ptpn13,
Ptprk, Ptprm, Ptprr, Pmp22, Qrfp, Rab19, Rag1, Rag2, Rasa1, Rec8, Rgs18, Rhbdl3, Rimkla, Robo1, Ror1, RP23-74O12.8, Rtp4, Ryk, Cabp1, Sbf2, Scin, Scn4b, Sdc1, Sipa1l1, Slamf6,
Slc18a2, Slc22a3, Slc34a1, Slc44a1, Slc45a3, Lat2, Slc7a8, Sorcs2, Sox5, Spib, St14, St3gal1, St3gal6, St8sia6, Stard10, Steap4, Stx1a, Stx3, Sytl4, Tafa4, Tal1, Tbc1d4, Tcf19, Tdrp, Tead1, Timd4,
Tmcc1, Tmem108, Tmem198, Tmem71, Tnfrsf19, Tnip3, Tnk2, Trbv12-2, Trbv13-2, Trib2, Tspan13, Tspan6, Tuba8, Tulp3, Ubd, Uchl1, Usp18, Vamp4, Vpreb1a, Vpreb3, Wscd1, Wwtr1, Zap70, Zcchc14

Down-regulated or lower (250):
1700020L24Rik, Aatk, Abcd2, Abhd17c, Acot1, Acp3, Adap1, Adss1, Afdn, Agap1, AI661453, Ankrd28, Anxa2, Anxa2r1, Anxa3, Ap3s1, App, Arhgap28, Arhgap31, Arhgef10l, Arl11, Arsb, Atp13a2, Atp1a3, Atp6ap2,
Atp6v0c, B4galnt1, B4galt4, B4galt6, Bcl2, Bex6, C3, Cables1, Ccdc125, Ccm2l, Ccnd1, Cd6, Cd82, Cdc42ep4, Cds1, Cebpb, Celsr1, Celsr3, Cers6, Cfap57, Ckap4, Cldn15, Clec11a, Clec12a, Clec4a2,
Clec5a, Cracr2b, Csf2ra, Csf3r, Cst7, Ctsg, Ctsz, Cyba, Cyp27a1, Cyrib, Cyth4, Daglb, Dctn1, Dgat2, Dmkn, Dmwd, Dmxl2, Dock1, Dok2, Dram1, Dstn, Dtx4, Ebi3, Lbp, Elane,
Emb, Endou, Entpd1, Ephb4, Eps8, Fam20c, Fam234a, Fcgr3, Fdps, Fgd2, Fmnl3, Fndc3b, Frmd4b, Gatm, Gbp3, Gcat, Gga2, Glt1d1, Gna15, Gpc1, Gpx3, Grn, Gstm1, Hexa, Hk3,
Hp, Hpse, Hsd11b1, Hsdl2, Hvcn1, Ifitm3, Igfbp4, Ighv1-15, Ighv9-3, Igkv5-43, Igsf6, Il11ra1, Il1rl2, Il6ra, Inf2, Irak3, Irf8, Kcnh7, Kcnip3, Kcnk12, Krt18, Lamb2, Ldlrad3, Lgals1, Lmo1,
Lta4h, Ly6c2, Ly86, Man1c1, Map3k15, Mcu, Mefv, Megf9, Meiosin, Mgam, Mgl2, Mgst1, Micu1, Mmp2, Mmp28, Mogat2, Mpzl1, Ms4a3, Ms4a6c, Msantd3, Msrb1, Myo18b, Myo1f, Napsa, Ncf4,
Nek6, Neu1, Niban2, Nin, Nkg7, Nrg2, Nucb2, P3h3, Pde8a, Pgd, Phldb2, Pkm, Pak1, Plau, Plekho1, Plod3, Plxnb2, Ppard, Pram1, Prdx5, Prkar2a, Prkcd, Prom1, Prss57, Prtn3,
Ptch2, Ptgr1, Ptgs1, Ptk7, Ptpru, Pxylp1, Pygl, Rab11fip4, Rab11fip5, Rab31, Rab3d, Rapgef3, Rarg, Rassf8, Rassf4, Robo4, Rtkn, S100a11, Scarf1, Scnn1a, Selenon, Sema4a, Sephs2, Serpinf1, Serpinh1,
Sgms2, Sh2b2, Sh3pxd2b, Sh3tc1, Slc25a12, Gda, Slc35h1, Slc39a11, Slc48a1, Slc4a8, Slc8b1, Slpi, Sntb2, Sorl1, Sort1, Sowahc, Spi1, Sun2, Sypl1, Tbc1d2, Tbc1d8, Tcirg1, Tead2, Tfec, Tgfbi,
Tgm2, Tie1, Tifab, Tle2, Tmed3, Tmem109, Tmem119, Tmem132a, Tmem273, Tmem38b, Tmem50b, Tmem53, Tmx4, Tnfrsf1a, Tnfsf13, Tpcn1, Trem1, Trem3, Tspoap1, Ttc21a, Tuba4a, Vcam1, Vdr, Vsir, Zfp516

Gene set: Hhex Hsc Hematopoiesis Cdkn2A GSE86209 1
Study: GSE86209
